Genes Up-Regulated In Loxapine Treated STHdhQ111 Vs Control GSE129143
Mus musculus, Enrichr library HDSigDB Mouse 2021

Study: GSE129143
Set type: gene signatures collected for Huntington's disease research
Resource: https://www.hdinhd.org/

Genes (953):
Evi2a, Ltbp1, Erp44, Fam162a, Hbs1l, Cgnl1, Tomm40, Cebpg, Sqle, Yipf5, Dhfr, Lpcat3, Fbxo33, Dctd, Far2, Uba5, Ccdc80, Mrgbp, Frmd5, Prkg2, Elovl5, Hlf, Tspan9, Dtwd1, Tnc,
Ngdn, Slco3a1, Tnfrsf11b, Mak16, Slc20a1, Nectin2, Srm, Nfkbiz, Tspyl2, Acan, Smyd5, Atp6v1f, Cxcl3, Slit3, Traf1, Chchd4, Dyrk3, Ugcg, Slc38a1, Idi1-ps1, Slc25a25, U2surp, Dusp1, Ssr1, Calcrl,
Zdhhc12, Mettl6, Pip4p1, Wnt7a, Insig1, Ddx27, Fgf7, Usp36, Junb, Taf1a, Stambpl1, Tcof1, Lss, Nsun5, Pdia3, Hirip3, Runx1, Cdk11b, Mfsd1, Aacs, Tlcd1, Cx3cl1, Llph, Fasn, Dad1,
Ckap4, Nol10, Pmepa1, Cfap43, Rps19bp1, Rassf1, Arsa, Gaa, Ctsa, Tram1, Cd80, Med10, Rdh10, Olfm1, C1qtnf3, Srsf11, Ppid, Tnfsf9, Rin2, Wdr36, Eif2s1, Sack1g, Clcf1, Tmem97, Aldh18a1,
Echdc1, Ripk3, Eno2, Tpst2, Arid5a, Nkrf, Hsd17b12, Tdp2, Tmem209, Gpt2, Mvd, Naa16, Gdnf, Lman1, Slc16a1, Pigm, Papss2, Taldo1, Jmjd6, Ramp3, Neu1, Dnajb11, Hbegf, Msmo1, Emc4,
Avpi1, Fbln2, Mfge8, Cyp20a1, Flvcr1, Gar1, Lgals1, Fads3, Pcdhgc4, Trib3, Nuak2, Acot1, Lsg1, Lrp8, Il1rn, Fez2, Alg8, Leprotl1, Tspan13, Spry4, Tspan11, Hspa4, Gsdme, Tmx2, Abcg2,
Mir22hg, Cavin4, Chpf, Phgdh, Tcn2, Dzip1l, Pla2g4a, Gpn2, Atp6v1h, Rce1, Esd, Nup54, M6pr, Chka, Vegfa, Hax1, Atg9b, Ccn2, Tmem259, F11r, Azin1, Gsto1, Ccnh, Slc6a9, Btg3,
St3gal6, Bcl10, Kcnk5, Abhd1, Dcun1d5, Impact, Bcat1, Epb41l5, Btbd10, Nr4a2, Gpr176, Pkd2l2, Twist2, Cers4, Tsen15, Apex1, P4ha2, Cstb, Srfbp1, Hmgcs1, Wdr4, Dlg1, Sdad1, Uap1, Tmem119,
Sil1, Zcchc9, Bud31, Atf3, Higd1a, Zfand2a, F2r, Lamc2, Gnb4, Naglu, Dpm2, Mrpl38, Cmtm3, Lgals3, Polr3d, Nr2f2, Psmc2, Selenos, Slc39a13, Ly96, Nop2, Siah2, Ebp, Btg2, Pgrmc2,
Nipal1, Ackr3, Nup210, Plk3, Sesn2, Atf6, Pvr, Ranbp9, Exosc8, Tvp23b, Sgk1, Ssbp1, Nup107, Ifrd2, Chpf2, Slc39a14, Gask1b, Slc5a6, Dusp4, Tmem68, Lpin1, Spns1, Eif4ebp1, Taf15, Dusp5,
Mindy3, Rpn1, Mapk6, Bpgm, Cdc7, Bnc1, Gpnmb, Psmb3, Cisd3, Timp1, Actn1, Yrdc, Sigmar1, Parvb, Nhp2, Slc26a6, Smn1, Slc7a11, Emc7, Adrm1, Sdf2l1, Kcnq1ot1, Nudt5, Mgp, Kcnn4,
Mmab, Gtf2h1, Dtnbp1, Rhbdl2, Sbsn, Lamtor3, Slc2a1, Ldha, Dgke, Lmbrd1, Fam50a, Jtb, Mcl1, Prpf3, Sulf1, Slc7a5, Smad2, Kcnab1, Tecr, Shmt2, Zbtb21, Atp6v1c1, Cebpb, Rbm25, Il18rap,
Nfkbia, Pycr1, Irf2bp2, Hsp90b1, Fam98a, Arhgap22, Nolc1, Apol6, Igfbp7, Tomm5, Dph5, Mafg, Col5a3, Loxl1, Xpot, Psmc4, Net1, Tnfrsf11a, Mfap5, Cgref1, Rcl1, Actl6a, Oxnad1, Lactb2, Smad1,
Acss2, Coq2, Anp32b, Cops7a, Itgb7, Slc75a1, Pdia6, Arfgap1, Gnpda1, Fabp4, Cmas, Tmem161a, Prxl2a, Tgif1, Ufsp2, Rbm38, Lrrc27, Mif, Pim1, Cgn, Aig1, Soat1, Rgs3, Wtip, Smtn,
Dhcr24, Creld2, Psmd8, Cdk8, Psat1, Txnl1, Serpine1, Fdps, P4hb, Csrnp1, Dpp7, Ece1, Lamp1, Elovl6, Efnb2, Syvn1, Ak4, Zpr1, Skil, Tnfrsf10b, Foxl1, Stx3, Slc35a2, Slc1a5, Ckb,
Flt1, Sec61a2, Rexo2, Tpm1, Topors, Taf1d, Ubxn8, Mid1ip1, Dnajb5, Pak3, Cr1l, Ttc39b, Slc66a1, Cry1, Slc25a28, Relb, Gnl3, Atf5, Bdnf, Hoxb2, Trmt10a, Baz1a, Sec11c, Nop56, Cers6,
Thoc6, Ptp4a3, Lrrc32, Sgsm1, Zc3h8, Sbds, Atp6ap2, Oit3, Eif3c, Farsa, Pak1ip1, Xkr6, Ruvbl1, Sec24a, Gnl2, Irx3, Stt3a, Etv4, Eif2s2, Rxylt1, Get3, Alyreffm7, Dhcr7, Ctsl, Tec,
Acer3, Mrpl20, Lpin3, Ifngr1, Nsdhl, Tmem248, Calr, Htra2, Spag4, Sra1, Fancb, Cxcl16, Slc9a2, Flt4, Rnd1, Hsd17b7, Slc25a37, Mthfd2, Aqp5, Styk1, Ppan, Ktn1, Sec61a1, Por, Clcn7,
Rab24, Cdr2, Gla, Grpel2, Cds1, Zfyve27, Sltm, Nscme3l, Casp4, Errfi1, Gdf15, Kdsr, Cep43, Ptgs2, Tmem120b, Myl12b, Cdsn, Il1rl1, Rad9a, Ntmt1, Ldlr, Rita1, Eif1, Ccl2, Krt18,
Ero1a, Acsbg1, Scyl1, Chrnb1, Fastkd3, Rdh11, Gadd45a, Smg9, Galk1, Atp6v1d, Fhdc1, Sec61b, Bloc1s4, Rab20, Pnn, Tnk2, Fdft1, Frrs1, Lbh, Utp23, Rheb, Pi4k2b, Tmem208, Hnrnpa3, Fgfbp1,
Nme6, Safb2, Tsr1, Klf9, Malat1, Pdlim7, Slc20a2, Exoc3l4, Gpc1, Mphosph8, Plod3, Max, Itga2b, Nucb2, Swt1, Hmga1, Nsmce2, Ppib, Pttg1ip, Ctsd, Clp1, Snhg15, Dimt1, Htra1, Asah1,
Tor1a, Lamb1, Gldc, Naa20, Sat1, Hyou1, Amacr, Ankrd9, Slc29a2, Slc25a1, Anxa3, Srsf6, Lox, Prkrip1, Hnrnph2, Shb, Ghitm, Fabp5, Tmem144, Sf1, Atp2b1, Mtus2, Areg, Alg1, Pex5,
Polr3g, Retreg1, Med8, Golt1b, Phf10, Orc4, Pgp, Cd300lb, Krt80, Nupr1, Helq, Rraga, Egr1, Mvk, Atxn10, Rhbdd1, Basp1, Selp, Tmem154, Wnt9a, Cyth4, Psmd3, Smndc1, Gpatch4, Rer1,
Haus7, Napa, Cited2, Vasn, Rae1, Gsto2, Rnf121, Loxl4, Nfkb2, Trip13, Brix1, Slc7a1, Slc6a8, Ccl7, Pdp2, Rock1, Tsku, Rbms1, Sh2d5, Bhlhe40, Phlda1, Podnl1, Csf1, Prdx6, Epha2,
Coq10b, Ngf, Celf4, Jagn1, Spred2, Sco2, Fam110c, Lipg, Med18, Vma12, Zdhhc9, Tmed9, Clcn6, Tmf1, Usp14, Gale, Ppic, Cp, Tfg, Sgms2, Lactb, Msln, Spdl1, Rcn1, Tnfaip3,
Traip, Fgfr1, Vps29, Kcnab3, Mtdh, Recql4, Fkbp1a, Atp6v0a1, Acly, Lyar, Herpud1, Rexo4, Fip1l1, Snrpa1, Eef1akmt4, Smurf1, Klf10, Stx6, Dnajb9, Ptges3, Rab6b, Kdelr2, Slc35e4, Mfsd11, Bcl6b,
Tmem39a, Alg6, Hmgcr, Tfrc, Wnt10a, Nr2c2ap, Dph2, Hecw2, Ugdh, Rgs16, Pdia5, Bet1l, Rasl11a, Eif1ad, Pparg, Slc35b1, Ggnbp2, Ccdc127, Arl1, Pgam1, Ddit4, Slc39a7, Ncln, Zbtb17, Pla2g15,
Cdc34, Adm, Dnajc25, Elovl1, Sbno2, Snx11, Fam98b, Ltv1, Dusp6, Golim4, Plekho2, Atf4, Ppif, Fosl1, Klhdc4, Psmd11, Pck2, Ctdp1, Nectin1, B4galt5, Armcx3, Noc2l, Dgkh, Prss35, Nfil3,
Utp18, Ssr4, Ifnar2, Eif4a1, Rpp25, Aldh1l2, Zfpl1, Slco4a1, Ddx18, Larp1b, Srrd, Fgf21, Lrrc59, Cebpd, Mafk, Nr4a1, Vmp1, Jun, Cbarp, Manf, Sec13, Psmb2, Yars2, Pkmyt1, Canx,
Ccdc47, Gch1, Ccnd2, Agpat5, C3, Srprb, Atp13a1, Acsl4, Ciart, Sema7a, Nlrc3, Rpn2, Grem1, Hspa9, Shmt1, Utp14a, Rnmt, Ap3m1, Arl14ep, Hnrnpf, Slc35c1, Ssu72, Adpgk, Cd44, Aopep,
Rlim, Dnaaf3, Lbr, Inhba, Smu1, Tbp, Bmyc, Apobec1, Ino80e, Glmp, C1galt1c1, Birc3, Psph, Maff, Pmaip1, Arfip2, P4ha1, Adamts14, Ankrd34a, Ppa1, Fxyd5, Sar1b, Pmm2, Hmcn2, Proser2,
Tpra1, Tmem129, Ebna1bp2, Itgb2l, Ddx39a, Tarbp2, Ythdc1, Tnfrsf12a, Sdc4, Tmem109, Psmd12, Ssc4d, Hexa, Ctns, Toe1, Myo1h, Rrp9, Klhl30, Slc39a6, Pgrmc1, Etv5, Dnah14, Cdc45, Sc5d, Sgf29,
Tmem214, Cyb5r1, Syt12, Slc35a1, Pmvk, Chac1, Sir2l1, Mthfd1l, Slc3a2, Ankrd12, Tm9sf2, Cox11, Fhl2, Ereg, Ptpre, Rbm34, Aimp2, Tmem165, Lpcat1, Eps8, Ptp4a1, Igfbp3, Tmem200b, Noct, Alg5,
Garem2, Surf4, Utp15, Hmga2, Atp6v0b, Mtbp, Plpp5, Dnajc2, Stx1a, Ccdc86, Stk38l, Cep57, Ube2j2, Calu, Gmppb, Jade1, Tbrg4, Mettl1, Tigar, Stard4, Zfp36l1, Cystm1, Far1, Srp19, Hoxb7,
Ifrd1, Erg28, Gpr39, Col4a2, Hspa14, Zwint, Arhgap45, Ankrd1, Ccn1, Kansl2, Wnt7b, Herc3, Atp1b3, Lif, Pcyt2, Selenok, Mars1, Nudt9, Hk2, Acsl3, Tmed5, Wdr74, Hspa5, Klk10, Pdcl3,
Ubac2, Pdcd6, Zcchc10, Bdh1, Map3k8, Fkbp11, Wrnip1, Wnt11, Slc61a1, Msn, Kdelr3, Tnfaip2, Slc2a6, Polr1e, Lclat1, Nudcd2, Lrrfip1, B4galt7, Asb6, Uchl1, Spp1, Sde2, Rcc1, Ptges3l, Cxadr,
Btbd19, Gcnt2, Acat2, Tnfrsf9, Orc1, Mapk12, Ctu2, Tmem41b, Slc15a4, Xbp1, Mcm10, Tbc1d2, Ier3, Arl4c, Cox18, Micall2, Mphosph6, Eif3d, Sft2d1, Gprc5a, Vldlr, Rrbp1, Ppp1r15b, Rbmx2, Ppp1r15a,
Mllt11, Rragc, Pgk1, Pnp, Frmd4a, Eif5a, Asns, Cd9, Nr4a3, Ctsz, Unc50, C1qbp, Slc39a10, Ccar1, Ccdc59, Pik3r5, Col8a1, F2rl1, Txndc5, Dhrs3, Gpr137b, Enpp5, Nop14, Slco2a1, Plaur,
Ddit3, Timcc, Gadd45b
